# Benztropine (mesylate)_SW1417

Organism: Homo sapiens
Source: Harmonizome dataset Tahoe Therapeutics Tahoe 100M Perturbation Atlas
Set type: drug perturbation
Association: gene-drug perturbation associations by differential expression of gene following drug perturbation
Measurement: gene expression by RNA-seq

Benztropine (mesylate) perturbation in SW1417 cell line (Tahoe Therapeutics)

Increased expression (100):
- CTNNB1 (catenin beta 1)
- ELF3 (E74 like ETS transcription factor 3)
- GPRC5A (G protein-coupled receptor class C group 5 member A)
- XPO1 (exportin 1)
- H1-0 (H1.0 linker histone)
- KMT2E (lysine methyltransferase 2E (inactive))
- EIF4G2 (eukaryotic translation initiation factor 4 gamma 2)
- AHNAK (AHNAK nucleoprotein)
- PPP1R15A (protein phosphatase 1 regulatory subunit 15A)
- CCNL1 (cyclin L1)
- NAMPT (nicotinamide phosphoribosyltransferase)
- PCLO (piccolo presynaptic cytomatrix protein)
- NCKAP1 (NCK associated protein 1)
- USP3 (ubiquitin specific peptidase 3)
- SEMA3B (semaphorin 3B)
- SLC2A1 (solute carrier family 2 member 1)
- ZNF292 (zinc finger protein 292)
- MACC1 (MET transcriptional regulator MACC1)
- ITGB1 (integrin subunit beta 1)
- HNRNPA2B1 (heterogeneous nuclear ribonucleoprotein A2/B1)
- GARS1 (glycyl-tRNA synthetase 1)
- PABPC1 (poly(A) binding protein cytoplasmic 1)
- ARHGEF12 (Rho guanine nucleotide exchange factor 12)
- KMT2C (lysine methyltransferase 2C)
- OGA (O-GlcNAcase)
- ANXA11 (annexin A11)
- B4GALT5 (beta-1,4-galactosyltransferase 5)
- GSK3B (glycogen synthase kinase 3 beta)
- SNX9 (sorting nexin 9)
- IMMP2L (inner mitochondrial membrane peptidase subunit 2)
- SKAP2 (src kinase associated phosphoprotein 2)
- CTNND1 (catenin delta 1)
- EZR (ezrin)
- HSPA8 (heat shock protein family A (Hsp70) member 8)
- LMTK2 (lemur tail kinase 2)
- SPTBN1 (spectrin beta, non-erythrocytic 1)
- PLAUR (plasminogen activator, urokinase receptor)
- FAM3C (FAM3 metabolism regulating signaling molecule C)
- BHLHE40 (basic helix-loop-helix family member e40)
- KDM6A (lysine demethylase 6A)
- EIF4A2 (eukaryotic translation initiation factor 4A2)
- NR1D2 (nuclear receptor subfamily 1 group D member 2)
- PRELID2 (PRELI domain containing 2)
- LUC7L3 (LUC7 like 3 pre-mRNA splicing factor)
- HSP90AB1 (heat shock protein 90 alpha family class B member 1)
- TBL1XR1 (TBL1X/Y related 1)
- RYBP (RING1 and YY1 binding protein)
- TMEM41B (transmembrane protein 41B)
- ARRDC3 (arrestin domain containing 3)
- IGF2BP2 (insulin like growth factor 2 mRNA binding protein 2)
- DCBLD2 (discoidin, CUB and LCCL domain containing 2)
- MYH9 (myosin heavy chain 9)
- MKLN1 (muskelin 1)
- RTN4 (reticulon 4)
- PDS5B (PDS5 cohesin associated factor B)
- UBR5 (ubiquitin protein ligase E3 component n-recognin 5)
- PLEC (plectin)
- SERINC5 (serine incorporator 5)
- RALGAPA2 (Ral GTPase activating protein catalytic subunit alpha 2)
- ACSL3 (acyl-CoA synthetase long chain family member 3)
- FLNA (filamin A)
- CD74 (CD74 molecule)
- HOXA3 (homeobox A3)
- DDIT4 (DNA damage inducible transcript 4)
- RNF213 (ring finger protein 213)
- ANKRD28 (ankyrin repeat domain 28)
- UBE2D3 (ubiquitin conjugating enzyme E2 D3)
- ADAM17 (ADAM metallopeptidase domain 17)
- TPM3 (tropomyosin 3)
- FXR1 (FMR1 autosomal homolog 1)
- TBC1D5 (TBC1 domain family member 5)
- FAT1 (FAT atypical cadherin 1)
- KDM7A (lysine demethylase 7A)
- FAR1 (fatty acyl-CoA reductase 1)
- AFDN (afadin, adherens junction formation factor)
- JUN (Jun proto-oncogene, AP-1 transcription factor subunit)
- BRD2 (bromodomain containing 2)
- GADD45B (growth arrest and DNA damage inducible beta)
- LRRFIP2 (LRR binding FLII interacting protein 2)
- PHIP (PHIP subunit of CUL4-Ring ligase complex)
- TMCC1 (transmembrane and coiled-coil domain family 1)
- EEF1A1 (eukaryotic translation elongation factor 1 alpha 1)
- STAG2 (STAG2 cohesin complex component)
- HACD2 (3-hydroxyacyl-CoA dehydratase 2)
- YAP1 (Yes1 associated transcriptional regulator)
- NDFIP1 (Nedd4 family interacting protein 1)
- MAL2 (mal, T cell differentiation protein 2)
- FTH1 (ferritin heavy chain 1)
- H2AC6 (H2A clustered histone 6)
- APP (amyloid beta precursor protein)
- NPTN (neuroplastin)
- TXNIP (thioredoxin interacting protein)
- ZFAND6 (zinc finger AN1-type containing 6)
- RHPN2 (rhophilin Rho GTPase binding protein 2)
- ATP13A3 (ATPase 13A3)
- TSC22D2 (TSC22 domain family member 2)
- UMAD1 (UBAP1-MVB12-associated (UMA) domain containing 1)
- MACF1 (microtubule actin crosslinking factor 1)
- NAP1L4 (nucleosome assembly protein 1 like 4)
- EPS8 (EGFR pathway substrate 8, signaling adaptor)

Decreased expression (100):
FTL PTMA GAPDH TMSB10 MAML2 RPS6 RPLP1 RPL35A RPL12 TPT1 RPL31 KRT18 LDHA NFAT5 PERP SLC12A2 RPS19 HM13 SMURF2 EGR1 RPL23 LOC112694756 RPS21 RPS24 PPDPF
RPL37A SERPINE2 GNAS ANKHD1 AGAP1 SDK1 GMDS S100A6 ABTB2 GOLGB1 RPLP0 RPLP2 ZSWIM6 S100A10 RPS8 RPS25 RPS5 RPS11 TMEM123 RPS14 RPL32 IER3 PCSK5 MYO1E DLG1
BZW2 HMGA1 BCL2L1 RPS17 SLC38A1 WWC1 AKAP12 SLC38A2 RPL27A RPS27A MORF4L2 NCEH1 EIF1 CST3 RPL36A RPL7A RPS27 CD55 RCOR1 RAB7A TIMP2 FNDC3B TJP1 BTG1 NUFIP2
CTSD FRMD5 RPS16 INTS6 KCNH8 ZBTB38 RPS29 RPL9 PPP1R13B CALM2 EPB41L1 HSPA5 RPL34 IFITM1 HDLBP ASH1L GCC2 RPL39 SETX IFITM3 RPL37 PMEPA1 XRCC5 RPL35 RPL28
